# TBXA2R knockdown 96h MCF7

Organism: Homo sapiens
Source: Enrichr library L1000 Kinase and GPCR Perturbations
Set type: genes differentially expressed after knockdown, knockout, mutation or overexpression of the named gene
Resource: https://clue.io/

Up-regulated or higher (300):
ACTR8, ADAM18, ADAM30, ADAM5, ADAM7, ADARB2, ADGRF1, ADRA1A, ADRA1D, ADRB1, ADRB3, AFF3, AKAP5, ALDOAP2, ALX4, AMBN, ANKRD53, ARHGAP28, ASIC3, ASS1, ATG10, ATG3, ATXN7L1, AZGP1P1, B3GALT1,
BEND5, BET1L, BMP3, BTF3, BTF3P11, C19orf73, C1QL1, C3orf36, CACNA1E, CACNG3, CALY, CAMK1G, CAMK2A, CAMK4, CASS4, CBL, CDC40, CDC5L, CDH8, CDKL2, CEP97, CFAP68, CHAT, CHRNB3, CHRND,
CLEC4E, CLN8, CMA1, COL19A1, COLEC10, COQ8B, CPLX2, CRISP1, CRYBA1, CRYGA, DAGLA, DDR1-DT, DDX3X, DGKE, DLGAP1, DLX4, DMP1, DNAH2, DNAH3, DPH5, DRD3, DSTNP2, DUSP21, EDA, EEF1G,
EFCC1, EIF4G2, EIF5A2, EPB41L4A, ERICH1, EXOC6B, FGF23, FOXD2, FRMPD4, FZD8, FZD9, GABRA4, GABRQ, GAD2, GFRA2, GIPR, GIT2, GLRA1, GNAS, GNAT1, GNAT2, GOLGA8G, GP6, GPATCH2L, GPR135,
GPX5, GRIN2A, GRK4, GRSF1, GUCY2F, H1-1, H2BC15, H4C7, HABP4, HAPLN2, HCG4, HCRT, HIF3A, HOXB8, HOXD12, HSPA1L, HTR4, HTR7P1, HYDIN, IDUA, IL16, IL9R, INPP4A, INSL6, ITGB3,
JAK3, KALRN, KCNH1, KCNJ4, KCNK15, KCNQ3, KCTD17, KIAA0509, KIF1A, LCOR, LGALS13, LIMD2, LINC00474, LINC00588, LINC01558, LLPH, LOC100130354, LOC100507164, LOC100507284, LOC400084, LOC647070, LOXL2, LPAL2, MAG, MAGEC3,
MAP2K7, MAU2, MBOAT7, MECOM, MEF2D, MIP, MKRN7P, MLLT1, MOBP, MPIG6B, MPL, MR1, MROH7, MSI1, MTHFR, MTMR10, MTMR7, MYO3A, NABP1, NAG18, NDST3, NFATC4, NFIX, NHLH2, NME1,
NPVF, NR5A1, NRP2, NXPH4, OMP, OPN1SW, OR1E1, OR7C1, OR7E19P, OSBPL7, OSGIN2, OTOF, OTOR, OTUD7B, PACS1, PCDH11Y, PCDHGC3, PCSK6, PDE6B, PDYN, PDZD7, PGM5, PHF24, PHF3, PIK3CG,
PIK3R4, PLA2G2E, PLAC4, POLR2A, POU3F3, POU6F2, PPIA, PPIAL4A, PPP1R2C, PPP4R2, PRDM16, PRICKLE3, PRKCE, PRKN, PRPS1L1, PRSS50, PSG11, RBBP9, RBMXL2, RCVRN, REL, RIMS1, RNF32, ROS1, RPL29,
RPL3, RRH, SAP30L, SARDH, SCIN, SCN2B, SCRT1, SH2D3C, SH3TC2, SHANK1, SIRT5, SLC25A16, SLC35F5, SLC9A7, SLCO5A1, SMAD6, SOS2, SOX30, SOX5, SPAM1, SPATA6L, SRD5A3, SSX7, ST7, ST7L,
ST8SIA2, SYT5, TACR1, TAS2R7, TBC1D29P, TBX6, TCL6, TCP10L3, TEF, TESPA1, TEX15, TEX41, TF, TIGD6, TMC7, TNP2, TRIM46, TRIM48, TRPC3, TRPC7, TSKS, TSPY1, TTC9, TUB, UBC,
UBE2K, UBQLN3, UBTD1, UCP1, USP27X, VCPIP1, VDAC1, WIZ, WNT1, XYLB, ZNF132, ZNF174, ZNF205-AS1, ZNF208, ZNF287, ZNF343, ZNF460, ZNF471, ZNF550, ZNF701, ZNF749, ZNF816, ZNF835, ZPR1P1, ZXDB

Down-regulated or lower (300):
KHK, EML2, GTPBP1, LOC646934, LYPLA2, ACADS, TMEM94, MTHFD2, RPS16, RPL41, RBM26, FAIM2, TCF12, SHMT1, BTN1A1, CEBPB, ARHGEF38, GRM1, OCLM, APBA3, RPL12, ZMIZ2, SCAND1, H3-4, QSER1,
CDK13, TBXT, NPFF, DPYSL4, LINC01711, ZNF335, ARMC7, ZNF75D, RPS2P45, TRAPPC9, GPATCH4, ACTG1, CCDC9, XKR8, CCDC40, SUGP1, HPS1, ATG4B, HUWE1, MMP26, NAT8B, TP53TG5, RANBP10, PSPN, DIAPH3,
KIF25-AS1, SLC12A4, TXN2, AP1B1, SIRT7, OCRL, SEMA6C, ZC3H7B, MAST2, AGO1, RPL10, DHX32, FTL, HAAO, TRIP4, TXNRD2, S1PR2, IP6K1, RPL32, E2F1, ASIC1, LYPLA2P1, TAS2R14, SNRNP200, WIPI2,
DHX57, GLI1, ZNF629, HAUS5, NHERF4, LRCH4, MYT1, RPS13, PRDM5, PRSS23, WDTC1, CARD10, PPARA, SPDEF, TMPRSS5, LOXL3, KYAT1, GOLGA2P5, CMKLR1, SLC39A9, ERCC2, RPL19, THADA, RNF185, SLC22A2,
TPT1, CCL24, ACTB, MIA2, NCR1, PCDHGB5, USP22, RPL13, CDH20, RECQL5, LY6G6E, METTL2B, MYO1C, NEUROG1, UBE2D4, SAMD14, CEP170B, RNF40, NF2, CYB561, HOXA3, TIMELESS, RPL13A, SLC45A2, GGA3,
FASTKD4, LUZP4, ACKR5, TPI1, RARS2, IRX4, ZNF839, MAGEB3, LOC100506571, RREB1, HAP1, CDK3, TTC21B, RPL23A, CCDC106, NOSIP, RPS29, PEX16, RPS4X, MKS1, HMGXB3, KNL1, C1orf35, CEND1, HOMER2,
ZNF710, CPLANE2, ARSF, NUP85, VAT1, MBL1P, ZNF286A, HOXC5, SLC25A14, AOC4P, FAM76A, PPP1R3A, OR2J2, MED25, TFIP11, SAP30BP, RNF39, TTC38, NCAPH2, SLC25A17, ZNF696, ADAM12, FANCC, SLC5A1, DPY19L1,
FDPS, FRAS1, KCNA10, CEP162, ZZEF1, EIF3E, GPR50, KCNQ4, PDX1, APC2, FRMD8, RPS20, ARID4B, GPT, ACSM1, LOC399491, VPS13A, MYH15, UROD, KCTD2, AP5Z1, GSK3A, FKBPL, CDH2, CLCN6,
CASZ1, TCF3, CLASP1, DOP1B, TRPM3, GALK2, ZSCAN32, MMP25, CSN2, CASP10, FARS2, AVPR1A, UBR4, ZNF384, GNB3, RPL18, ULBP1, SCLY, TEDAR, PML, NEUROD4, RPL4, RPS15A, SLC8A1, CYTH3,
DNPEP, MTOR, SCAND2P, PPP2R5B, RMND5B, H2BC13, PCDHA2, SMIM2, KDM8, LOC100130331, TRMT61A, KIF25, TMEM151B, KLHL18, IL27RA, TBC1D22A, DPF3, ZFTRAF1, OR7C2, PIGB, LOC100131510, TMEM11, USH2A, CHRNA6, MBD2,
TCP10L, DMC1, CIITA, NIPSNAP1, STX17, MYH14, H2BC3, PDHA1, PLD2, CFAP410, ACBD4, TTLL5, METRN, ABCD4, NPAS3, DDX56, INTS11, CACFD1, TUT7, REEP2, CDH22, CD40LG, AIPL1, LONRF3, ZFHX2,
ATAD3A, ABCG4, WDR62, RPS28, THAP11, DRICH1, ZDHHC6, ARR3, NTN3, SRSF4, EIF1B, POU2F1, SEMA3D, HR, PRR3, MGAT5, GRM8, SREBF2, GMEB1, HNF4G, KIR2DS3, CD320, IL12A, ADGRV1, RTCB
